Genomic Analyses Hep-G2 Fto GSE107411 1
Homo sapiens, Enrichr library RNAseq Automatic GEO Signatures Human

Study: GSE107411
Set type: genes differentially expressed between conditions of a GEO RNA-seq study

Up-regulated or higher (250):
UBB, AFP, NPM1, LYZ, RNASET2, NDRG1, A2M, SERPINA11, PERP, SOD2, RPL4, TOMM20, CTSD, ALB, SLC2A3, BNIP3, EIF4A2, ELOVL2, CHPT1, PGK1, APOH, NUCB1, FABP1, HNRNPA2B1, LMAN1,
ENO1, SLC2A1, EML4, SLC25A6, FILIP1L, PLA2G2A, ITIH3, ICAM1, SAT1, ALDOA, ITIH2, APOE, GAPDH, HYOU1, SERPINF2, STT3A, RPS14, PTTG1IP, HSPD1, RPL14, POR, SELENOP, DHRS2, TMSB10, NBR1,
EPB41L2, SLC39A7, EEF2, SPTSSA, RPS2, HP, FGG, RPL35, AGT, FKBP10, LOX, PCSK9, PLOD1, INSIG2, RPS3A, ANPEP, BHLHE40, SLC25A5, GMDS, PDIA4, SLC7A2, HLF, SERPINA3, F2, PLOD2,
ACSL3, GDF15, GOT1, CFB, RPS7, AKIRIN1, ETFB, MTTP, SERPINA1, PRKCSH, H1-0, RBP4, HOXD1, MYADM, RPL7, GLUL, VKORC1, PSMB5, GMPR2, RPS19, GK, PEG10, RPL13A, C2, OSMR,
RPL5, PKM, ANXA2, TFPI, P4HA1, PGM1, APOA2, NID1, ATP5F1A, VEGFA, FBLN1, CALR, TGFBR3, EEF1A1, PLIN2, MYDGF, GSN, TPT1, P4HB, C3, CKB, ESPN, ALDOC, TXNIP, ALDH18A1,
OXA1L, DSP, SMS, TM4SF1, TMCC1, CPE, PEG3, CLU, ORMDL3, RRBP1, RPL19, CFI, BTF3, TIMP3, DEPP1, APOB, SLC39A14, TTYH3, ACSL4, RPS6, RPS23, ASGR1, SORL1, AMBP, C5,
SURF4, SEC11C, C4A, HSPA5, IGDCC3, RPL8, GPC3, ISM2, NOMO2, HLA-A, CCL20, IGFBP1, CD99, TF, HK2, SLC16A3, SLC38A2, RPS9, RPL9P8, RPL3, QARS, HNRNPA1, HSP90B1, ANXA5, SCD,
PABPC1, UTRN, SERPIND1, GPX3, FN1, S100A1, BSG, NEDD9, RACK1, AHSG, BCAM, OBSL1, EMILIN1, BPIFB2, ADGRG6, SPOCK2, FGA, SEC23A, IER3, SLC6A8, TXNDC5, LDHA, IGSF1, GPT2, ATP5F1B,
CCN2, SLC13A5, APOM, ARLN, HMGA1, RPS25, DLK1, RPL18A, RAB42, RPS3, RPLP0, AKAP12, RPL41, PGAM1, RPS24, ITGA2, DKK1, FST, PDIA6, ERRFI1, CALU, RPS8, RPL37A, DUSP6, ETV4,
EEF1G, RPS18, CD164, CLIC1, GPI, NFE2L1, GANAB, PDIA3, HSP90AB1, DCDC2, FREM1, CHST15, HEPACAM, RPL38, ARHGEF40, PPIB, CP, TMEM123, SERPINE1, TPI1, RPS4Y1, APLP2, TFRC, MAN1A1, APOA1

Down-regulated or lower (250):
AARS1, ABAT, ABCC1, ABCC3, ABCC6, ACACA, ACSL1, ACSS1, ACTB, ADGRG1, AGPAT3, AIFM2, AKR1B10, AKR1C1, AKR1C2, AL135787.1, ALDH1A1, ALDH1B1, ALDH2, AMOTL2, ANK2, ANKH, ANKRD1, ANTXR1, ANXA4,
ASPNAT, ATP1A1, ATXN2L, AXIN2, B4GALT5, BAHCC1, BAMBI, BCL9L, BEX1, BTBD9, BZW1, C1orf115, CACNA1H, CAD, CALM2, CAMK2N1, CBX5, CCND1, CD59, CDC42EP4, CDH2, CDKN1A, CDR2L, CEBPA, CERS2,
CES1, CHST3, CHST9, CNOT1, COL16A1, COL18A1, COL27A1, CPLX2, CRLF1, CTSA, DAG1, DCBLD2, DDX3X, DGAT2, DHX9, DLG1, DLG5, DNAJA1, DNAJB1, DTX4, DUSP9, DYNLL2, ECE1, EIF5, EIF5B,
ENAH, EPHX1, EZR, FAM168B, FASN, FBXW2, FDXR, FGFR4, FLNA, FLRT2, FOXQ1, FSCN1, FSTL3, FURIN, FZD4, G6PD, GNAI2, GPAM, GPC1, GPX2, GSTA1, HACD2, HAMP, HCFC1, HIF1A,
HIP1, HMGB1, HMGCS1, HNRNPA3, HNRNPAB, HNRNPU, HSP90AA1, HSPA1B, HSPB1, HSPG2, HSPH1, ID1, ID2, ID3, IGF2R, IL32, IL6R, IL6ST, JAK1, JUN, KANK2, KHSRP, KLB, KPNA3, KRT19,
LAMA5, LAMC1, LARP1, LITAF, LMNB2, LPAR4, LUC7L3, M6PR, MACROH2A2, MAP4K4, MAPT, MAT2A, MAZ, MBNL3, MCM2, MCM4, MCM5, MDM2, MLLT6, MRAS, MT-ATP6, MT-CO1, MT-CO2, MT-CO3, MT-CYB,
MT-ND1, MT-ND2, MT-ND4, MT-ND5, MT-ND6, MTATP6P1, MTCL2, MTRNR2L1, MTRNR2L12, MYH9, MYL9, NCOA5, NCOR2, NKD1, NOTUM, NPIPB3, NPIPB5, NPNT, NR2F2, NR3C1, NRP2, NUCKS1, NUCLEOLIN, NUDT4, NUPR1,
PCBP1, PCBP2, PCNA, PGC, PIEZO2, PITX1, PLCD3, PLEC, POLE3, POLR1A, PPIF, PPL, PRKDC, PRLR, PTMA, QPRT, RARRES2, REPIN1, RHOBTB1, RHOBTB3, RHOU, RUNX1, SEMA3B, SEMA6B, SERINC5,
SET, SF1, SFPQ, SH3BP4, SIAH2, SIK2, SINHCAFP3, SLC1A4, SLC23A2, SLC30A3, SLC7A5, SMAD7, SMG5, SNRNP200, SPP1, SPTAN1, SPTBN2, SQSTM1, SRCAP, SRRM2, SRSF1, SRSF2, SRSF6, SRXN1, STEAP3,
SULF2, TACC1, TAF15, TAGLN, TAX1BP3, TBC1D16, TGFBI, THBS1, TIMP2, TJP2, TLN1, TNFRSF19, TP53, TPM4, TSKU, TXNRD1, UBD, UBTF, UGDH, USP22, WNK2, YLPM1, YWHAB, ZFP36L2, ZYX
